Organism: Homo sapiens
Source: Harmonizome dataset CMAP Signatures of Differentially Expressed Genes for Small Molecules
Set type: small molecule perturbation
Association: gene-small molecule associations by differential expression of gene following small molecule perturbation
Measurement: gene expression by microarray

Increased expression (100):
XBP1 CYP1A1 GADD45A NIBAN1 GADD45B DNAJC3 RASAL2 RELB SEC24D CRELD1 FICD ZNF419 TUBA3C RCAN1 CXCL8 ETS2 PCK2 KMO CHAC1 LIF AARS1 IL33R KRT34 SEL1L TNFRSF10B
JUNB NFIL3 RSRC2 CLDN1 CXCL2 HYOU1 HIVEP1 IL24 PER1 KLF5 TMEM50B INHBA TGFB2 AMIGO2 SDF2L1 ASNS PSAT1 FOSL2 OSBP ZFP36 SLC30A1 PHLDA1 CDC6 FHL2 DDIT3
MAFF GATA6 CXCL3 AKAP17A GTPBP2 SLC7A11 ATF3 CEBPB STC2 HERPUD1 OASL MANF QKI KLF4 HSP90B1 CTH NR4A2 TUFT1 PDIA4 BIRC3 THBD EDC3 NR3C1 DDIT4 TXNIP
DNAJC12 SLC3A2 C1orf116 PTGS2 ZNF165 NUPR1 ZCCHC8 AREG BNIP1 IL6 DLC1 KCNJ2 TSPYL2 PTX3 RND1 PMAIP1 CEBPG BCL3 TRIB3 HBEGF CDKN1A PPP1R15A BHLHE40 DNAJB9 LARP6

Decreased expression (98):
ABCC5, ABCD3, ABCE1, ADCY6, ADRB2, AGPAT5, ALG6, APMAP, ARB2A, ARHGAP45, ASAP1-IT1, ASB13, B3GNT1, BAG3, BCL11B, BLOC1S1, CCNE2, CD302, CD59, CDC50A, CERK, CHST2, CLDN4, COL6A3, CROT,
CRYZ, DIXDC1, DNAJC22, DUSP6, E2F8, EN1, EPN3, FHOD1, GET1, GINS2, GRPR, HOXA10, HOXA4, HSPA1A, HSPA2, HSPA8, INHBB, ITGA5, ITPKB, KLHL3, LAMA3, LAMA5, LMNB1, LPAR6, LPCAT1,
LRFN4, LYPD3, MAP3K6, MATCAP2, MBTPS2, ME3, MVP, MXD3, NACC2, NDRG4, NPY1R, NTSR1, P3H4, PAK6, PALMD, PCYOX1, PECR, PIK3C2B, PLAAT4, PLAT, PPM1F, PPT2, PRAME, PRKX, PROS1,
PTK7, RAB3A, RIPK4, RPP25, SERPIND1, SH3TC2, SHROOM2, SIGLEC15, SOX9, SPATA2L, SPRY1, STIM1, TBXAS1, TGFBR3, TPST2, TRIB2, TSPAN12, TSPAN15, UNC119B, VANGL1, VASH2, VSIG10, ZCCHC2

Gene list: thapsigargin-7103
